Hijacking Machinery Oncogenes Leukaemia GSE90715 1
Homo sapiens, Enrichr library RNAseq Automatic GEO Signatures Human

Study: GSE90715
Set type: genes differentially expressed between conditions of a GEO RNA-seq study

Up-regulated or higher (250):
KDM5B, SECISBP2L, SLC5A3, KLF10, FAM117B, ST8SIA4, BMPR2, KLHL15, NFIL3, CCR2, SLC2A3, BNIP3L, PPP1R3B, AK4, ZNF217, TMSB10, PFKFB4, ZFP36L2, HLA-B, HIPK3, ARL6IP1, JAM3, S100A10, CDC50A, CCNG2,
ZNF264, LIG4, DDIT4, TLE4, CERT1, P4HA1, GNAQ, ADAM10, SCAI, IL6ST, SBK1, LNPK, UBE2H, CXCR4, ZKSCAN1, BACE2, VPS13C, EEIG1, KDM4B, KDM7A, FOXB1, NRN1, ENSAP2, FRG2, GCNT1,
ZNF91, TTC3, SARAF, ZNF84, ADD3, LSP1, SGO2, SDK2, IFIT2, GSN, ZNF680, ARHGEF12, MEAK7, RAP1GAP, ZNF654, FNBP1L, SENP7, LACTB, DLG1, SOX4, RASGRP1, TP53INP1, GTF2IP4, REST, PGM2L1,
CABCOCO1, CELF5, TFAP2C, SDCBP, RAB8B, KMT2E, TET1, KCTD1, CADM2, ENO2, BTG2, INSIG2, UBE2W, EVI2A, ADTRP, MVP, AL356053.1, PFKFB3, SMIM14, ETNK1, PLEKHA2, YPEL1, AHNAK, ARHGEF7, ZNF431,
UGP2, OGA, F2R, RORB, BEND5, RHOH, TMEM59, SLAMF6, DDAH2, FHIP2A, CERKL, EGLN1, ZBTB1, ARRDC3, ZBTB20, ALDOC, TSPOAP1, ARB2A, TRBV12-3, TMEM106B, THEMIS, RNF19A, CD38, PPARA, SPINK2,
KDM4C, RSBN1, TSPAN7, NDRG1, GPR174, S1PR1, LEF1, HMGN2P15, TMSB4X, SERPINI1, HIPK1, KDM3A, TSHR, EPHA3, CCSAP, ZBTB10, KRT1, SYNE2, FYB1, SLC2A1, DRAXIN, RORA, ABHD17B, KLHL28, BACH2,
TMEM245, RIT1, SDAD1P1, SLFN5, ATP2B4, IL16, DENND4C, PGK1, ANKRD12, KLHL24, AFF2, BRWD3, KIAA1958, POFUT4, DENND5A, FBXL20, PDK1, HK2, ARLN, STK17B, AFF3, RBPJ, DCP2, ZMAT3, POLG,
B2M, WDR26, PNRC1, CD69, ARL4C, NSG1, CDK19, DNTT, ATP7A, SLC4A7, MAN1A2, ZNF160, HK1, ZNF254, RLF, STARD5, H3-3A, PCMTD1, KCNMB4, PKIA, LDHA, LSAMP, LGMN, RCOR2, FAM110C,
UHMK1, ABHD13, ABHD2, SLC16A3, CREBRF, SESN3, HBP1, PBXIP1, BNIP3P1, PRCP, TET2, NEK7, GPR146, BIRC2, PREX2, CAMK4, EGLN3, ALDH1A2, SUCO, ARID5B, BHLHE40, ZNF292, FGFBP2, RNF130, FEM1C,
RNF38, CDC42SE2, SNN, AP000769.1, SH2D3C, ADM, SH3BGRL, UBE2F, FAM162A, PPFIA4, MKNK2, CHMP1B, ZNF92, YPEL5, TMEM167B, TBC1D4, SERINC1, BNIP3, CDKN1B, WDR47, ABLIM1, LEPR, CD2, MMD, SHISA2

Down-regulated or lower (250):
AARS1, AC138517.6, ACAT1, ACAT2, ACLY, ACY1, ADAMTS17, ADCY3, ADCYAP1, ADISSP, AHCY, AIMP2, ANTKMT, ANXA3, APRT, ARMC6, ASL, ASNS, ASS1, ATAD3A, ATF4, ATF5, ATIC, BCAT1, BOP1,
C1QBP, CAD, CARS1, CBS, CBX6, CCDC86, CCNI2, CD1A, CD1B, CD1C, CD1E, CD300A, CD320, CEBPB, CELSR3, CENPM, CHAC1, CLUH, CMAHP, CR2, CSMD1, CST7, CTSG, DBNDD2, DDX21,
DDX39A, DDX56, DHCR24, DHCR7, DHX37, DKC1, DNAAF5, DNAJA3, DTX1, DUS3L, DYNC2I2, EBNA1BP2, EBP, EEF1E1, EEF2KMT, EFEMP1, EIF3C, EIF4EBP1, EIF5A, ELOVL6, ENOSF1, ENTR1, EXOSC5, FAM174C, FASN,
FDFT1, FDPS, FJX1, GARS1, GART, GBP5, GFUS, GIMAP1-GIMAP5, GIMAP5, GIMAP6, GP1BB, GPT2, GRWD1, H2AC11, H2AC13, H2AC14, H2AC15, H2AC16, H2AC25, H2AC4, H2AC7, H2AC8, H2BC10, H2BC11, H2BC12,
H2BC13, H2BC14, H2BC6, H2BC8, H3C10, H3C12, H4C9, HES4, HMBS, HMGA1, HMGCS1, HSD17B7, IARS1, IFRD2, IL7R, IPO4, IRAK1, IRX3, ITGA1, ITGB1P1, JDP2, JMJD4, LARS1, LBHD1, LINC03040,
LONP1, LSS, LYAR, MARS1, METTL1, MFAP4, MLST8, MMAB, MRPL12, MRPS18B, MRTO4, MSTO1, MTHFD1L, MUTYH, MVD, MVK, MYBBP1A, MYC, MYO7B, MZB1, NLE1, NME1, NME2, NOLC1, NOP14,
NOP16, NOP2, NOP56, NRSN1, NSDHL, NTRK3, NUDT8, OPLAH, P2RX5, P2RX7, PA2G4, PALD1, PCK2, PCYT2, PES1, PEX5L, PFAS, PGAM5, PHGDH, PLEKHG4, PLXND1, POLD2, POLR1B, POLR1G, PPAN,
PSAT1, PSPH, PTPN3, PTPN6, PUM3, PUS1, PWP2, PYCR1, QPRT, RAET1E, RASGRP2, RCC1, RELL2, REPIN1, RGPD1, RGPD2, RHOU, RIOX2, RNF187, RP3-461F17.3, RRP12, RRP7A, RRP9, SARS1, SFXN4,
SH3TC1, SHMT2, SIGMAR1, SLC19A1, SLC1A5, SLC29A1, SLC38A5, SLC3A2, SLC43A1, SLC7A1, SLC7A11, SLC7A5, SMIM11, SPNS3, SPON2, SQLE, SREBF2, SSRP1, STOML2, SYTL1, TIMM13, TIMM44, TKFC, TM7SF2, TMEM229B,
TMEM97, TNFRSF10A, TNFRSF4, TNFRSF8, TRAP1, TREML2, TRIB3, TRMT1, TRMT2A, TRMT61A, TRPM2, TSC22D3, TTLL12, TXNDC5, USP40, VARS1, VILL, WARS1, WDR18, WDR43, WDR74, WDR77, XPOT, YARS1, YDJC
